# Increased drug sensitivity in A-549, M3541 (ATM inhibitor) 1 µM

Organism: Homo sapiens
Source: BioGRID ORCS
Library: Brunello (human) (CRISPRn, knockout, Cas9)
Format: Pool, negative selection
Genes scored: 1254
Analysis: STARS
Hit criterion: Score.1 (STARS Score) >= 4.0
Study: Cai MY (2020), PMID 32075772

KO of hit genes results in decreased proliferation in the presence of the drug

Hits (47):
- FANCE (FA complementation group E): STARS Score 9.86
- STAG2 (STAG2 cohesin complex component): STARS Score 9.57
- EXO1 (exonuclease 1): STARS Score 8.77
- UBE2T (ubiquitin conjugating enzyme E2 T): STARS Score 8.54
- PTEN (phosphatase and tensin homolog): STARS Score 8.12
- FANCI (FA complementation group I): STARS Score 7.75
- FANCA (FA complementation group A): STARS Score 6.92
- RAD54L (RAD54 like): STARS Score 6.86
- FAAP24 (FA core complex associated protein 24): STARS Score 6.85
- CENPS (centromere protein S): STARS Score 6.57
- RAD18 (RAD18 E3 ubiquitin protein ligase): STARS Score 6.48
- FAAP100 (FA core complex associated protein 100): STARS Score 6
- FANCB (FA complementation group B): STARS Score 5.73
- PARP1 (poly(ADP-ribose) polymerase 1): STARS Score 5.63
- FANCG (FA complementation group G): STARS Score 5.57
- MUS81 (MUS81 structure-specific endonuclease subunit): STARS Score 5.26
- GDF1 (growth differentiation factor 1): STARS Score 5.25
- FANCF (FA complementation group F): STARS Score 5.22
- RNF168 (ring finger protein 168): STARS Score 5.19
- RHNO1 (RAD9-HUS1-RAD1 interacting nuclear orphan 1): STARS Score 5.09
- H2AC14 (H2A clustered histone 14): STARS Score 5.03
- H2BC4 (H2B clustered histone 4): STARS Score 5.02
- CCT8L2 (chaperonin containing TCP1 subunit 8 like 2): STARS Score 4.98
- FANCM (FA complementation group M): STARS Score 4.97
- SLX4 (SLX4 structure-specific endonuclease subunit): STARS Score 4.96
- CAPRIN1 (cell cycle associated protein 1): STARS Score 4.95
- THRAP3 (thyroid hormone receptor associated protein 3): STARS Score 4.91
- PSMC3IP (PSMC3 interacting protein): STARS Score 4.88
- INCENP (inner centromere protein): STARS Score 4.77
- DTNBP1 (dystrobrevin binding protein 1): STARS Score 4.67
- XRCC1 (X-ray repair cross complementing 1): STARS Score 4.66
- ABRAXAS2 (abraxas 2, BRISC complex subunit): STARS Score 4.52
- H2BC5 (H2B clustered histone 5): STARS Score 4.49
- SNRPE (small nuclear ribonucleoprotein polypeptide E): STARS Score 4.49
- ARHGAP11B (Rho GTPase activating protein 11B): STARS Score 4.39
- OGA (O-GlcNAcase): STARS Score 4.32
- MND1 (meiotic nuclear divisions 1): STARS Score 4.28
- BTBD9 (BTB domain containing 9): STARS Score 4.28
- SIN3B (SIN3 transcription regulator family member B): STARS Score 4.21
- RDH8 (retinol dehydrogenase 8): STARS Score 4.18
- SDHAF2 (succinate dehydrogenase complex assembly factor 2): STARS Score 4.17
- AQP5 (aquaporin 5): STARS Score 4.14
- RNASEH2C (ribonuclease H2 subunit C): STARS Score 4.11
- REST (RE1 silencing transcription factor): STARS Score 4.11
- RMI1 (RecQ mediated genome instability 1): STARS Score 4.08
- P4HA3 (prolyl 4-hydroxylase subunit alpha 3): STARS Score 4.06
- BARD1 (BRCA1 associated RING domain 1): STARS Score 4.04

Cells: A-549 (Non-Small Cell Lung Adenocarcinoma Cell Line)
Setup: Drug Exposure, 19 Days, M3541 (ATM inhibitor) 1 µM
Phenotype: response to chemicals
